Gene list: BRD-A62809825_-666_HEPG2_6.0_h_10.0_um
Species: Homo sapiens
Database: Harmonizome dataset LINCS L1000 CMAP Signatures of Differentially Expressed Genes for Small Molecules
Set type: small molecule perturbation
Association: gene-small molecule associations by differential expression of gene following small molecule perturbation
Measurement: gene expression by L1000 assay

Increased expression (84):
FNDC3B, PLOD2, MEIS2, SEC24D, BHLHE40, MT1G, ARL8B, PPP1R3C, COPA, DDIT3, RGS5, ATF4, ARHGEF2, TARS1, PTN, SLC7A1, PDLIM5, IER3, GRB10, VEGFA, RRP8, SEL1L, GLRX, KRT6B, IL1A,
UPP1, GFPT1, FBN2, MT1F, ARF4, DUSP6, SERP1, FKBP14, HBEGF, FOSL1, MT1H, SAT1, CREB3L2, SFRP1, MAFF, SERPINE1, HSPA13, EDEM1, LMO4, MT1E, SLC6A8, EIF5, CD74, HYOU1, DDIT4,
SERPINB2, MT1X, DUSP1, CEBPB, TRIB3, LPAR6, CEBPG, FXYD3, TES, EGFR, OAS2, NUCB2, EREG, PHLDA2, PEG3, BTG1, CLC, ASNS, ELANE, PEA15, KDM5A, DNAJB9, UBQLN2, SLC7A11, SRGN,
CHIC2, IFRD1, HMOX1, SEC23B, FKBP11, RGCC, HERPUD1, 1060P11.3, CHMP2B

Decreased expression (54):
RPS11, APLP2, MFAP3L, GOLGA8B, MAP3K5, CCNG1, TUBB, ABCC6, CDH1, EBP, B3GNT1, HMGN3, EMP2, TBC1D8, STUB1, RPA1, TOP2A, ATP6V0E2, SORD, SORBS3, CD44, MAP7, SPR, GPX3, ANK3,
GOLGA8A, TYMS, HSPA1A, PIN1, BIN1, SNRNP25, PODXL, FKBP1B, LEFTY1, CTSV, MCM5, APOA2, QPRT, HSPA8, S100A10, LAMC1, SLC26A2, PROM1, NIPSNAP1, SUMO3, MET, GALNT11, KRT19, ERBB2, SLC27A2,
SUV39H1, H3-3B, HOXC6, DHCR24
